Organism: Homo sapiens
Source: Harmonizome dataset Carcinogenome Chemical Perturbation Carcinogenicity Signatures
Set type: small molecule perturbation
Association: gene-small molecule perturbation associations by differential expression of gene following small molecule perturbation
Measurement: gene expression by L1000 assay

Increased expression (14):
- PPARG (peroxisome proliferator activated receptor gamma)
- SNAP25 (synaptosome associated protein 25)
- MAP7 (microtubule associated protein 7)
- SSBP2 (single stranded DNA binding protein 2)
- FGFR4 (fibroblast growth factor receptor 4)
- ATMIN (ATM interactor)
- AHCYL1 (adenosylhomocysteinase like 1)
- CCNF (cyclin F)
- GCSH (glycine cleavage system protein H)
- TOB2 (transducer of ERBB2, 2)
- HLA-DRA (major histocompatibility complex, class II, DR alpha)
- HBB (hemoglobin subunit beta)
- PISD (phosphatidylserine decarboxylase)
- CXCL1 (C-X-C motif chemokine ligand 1)

Decreased expression (30):
GOLT1B S100A8 VAT1 MAPKAPK3 DNM1L MSN YARS2 SGK1 RBM34 ERGIC2 INTS13 CAPRIN2 CMAS SINHCAF ELOVL4 ETS1 NPPB HSPB7 NMRK2 NPHS1 HAPLN1 MYH6 ERCC6 BMAL2 STK38L
MED21 SERGEF POM121 PIWIL2 ZNF322

Gene set: CRCGN017_MCF10A.WT.HP_24H:J13
DMSO perturbation at 24 h in MCF10A.WT.HP (Carcinogenome)
